clidinium bromide-2734
Homo sapiens, Harmonizome dataset CMAP Signatures of Differentially Expressed Genes for Small Molecules

Set type: small molecule perturbation
Association: gene-small molecule associations by differential expression of gene following small molecule perturbation
Measurement: gene expression by microarray

Increased expression (96):
ADAMTS8, ARHGEF26, ATXN3, AZGP1, BRSK2, BTF3P11, C8A, CACNG1, CCDC92, CCKAR, CD6, CDH2, CHRNA4, COL1A1, CST1, EBF2, FAM106A, FHL1, FOSL2, FOXP3, GABBR2, GH1, GNAS, GPR135, GYPA,
H2AC14, H2BC11, H3C8, HAMP, HAPLN1, HEG1, HNF4A, HOXA6, HOXB3, HOXD13, HPR, HSPB6, HTR5A, IGFBP5, IGSF1, IL1RN, IQCE, KANSL3, KAZALD1, KCND3, KCNJ1, KCNJ5, KCNK1, KHDRBS2, KIF1C,
KLHL22, KLK11, KRT14, L3MBTL1, LAMP1, LILRA4, MAL, MAOA, MBL1P, MBNL1, MGAT3, MTMR7, MYH4, NHLH2, NOTCH4, PALLD, PAPPA, PICALM, PLA2G3, PLXDC1, PPP1R2C, PPP1R3A, PRB1, PTGDS, PTGIS,
PTMS, RAB11B, RBPMS, SCAND2P, SEC14L4, SIX3, SPAG8, SPRR2B, SPTLC3, SSX1, STATH, SYT5, TBX5, TFR2, THPO, TMEM59L, TRPC4, TUSC3, UGT2B15, ZNF44, ZNF81

Decreased expression (98):
- ADA2 (adenosine deaminase 2)
- AFDN-DT (AFDN divergent transcript)
- ALKBH4 (alkB homolog 4, lysine demethylase)
- BMERB1 (bMERB domain containing 1)
- BTBD18 (BTB domain containing 18)
- C8orf44 (chromosome 8 putative open reading frame 44)
- CARF (calcium responsive transcription factor)
- CD37 (CD37 molecule)
- CD69 (CD69 molecule)
- CD82 (CD82 molecule)
- CLGN (calmegin)
- CLIP2 (CAP-Gly domain containing linker protein 2)
- CRELD1 (CRELD disulfide isomerase 1)
- CTAGE9 (CTAGE family member 9)
- CTDP1 (CTD phosphatase 1)
- CWF19L1 (CWF19 like cell cycle control factor 1)
- DBR1 (debranching RNA lariats 1)
- DGKG (diacylglycerol kinase gamma)
- DHRS11 (dehydrogenase/reductase 11)
- DNM3 (dynamin 3)
- DTX2 (deltex E3 ubiquitin ligase 2)
- DYM (dymeclin)
- DYNC2H1 (dynein cytoplasmic 2 heavy chain 1)
- EEF1AKMT3 (EEF1A lysine methyltransferase 3)
- EFNA3 (ephrin A3)
- EFNA4 (ephrin A4)
- EIF5A2 (eukaryotic translation initiation factor 5A2)
- EMILIN2 (elastin microfibril interfacer 2)
- EMSY (EMSY transcriptional repressor, BRCA2 interacting)
- ENDOD1 (endonuclease domain containing 1)
- ENTPD7 (ectonucleoside triphosphate diphosphohydrolase 7)
- F13A1 (coagulation factor XIII A chain)
- FBXW7 (F-box and WD repeat domain containing 7)
- FKBP9 (FKBP prolyl isomerase 9)
- FOXD1 (forkhead box D1)
- FOXN2 (forkhead box N2)
- FSTL3 (follistatin like 3)
- GCH1 (GTP cyclohydrolase 1)
- GK3 (glycerol kinase 3)
- GTF3C5 (general transcription factor IIIC subunit 5)
- H3C10 (H3 clustered histone 10)
- HROB (homologous recombination factor with OB-fold)
- IDI2-AS1 (IDI2 antisense RNA 1)
- IRX5 (iroquois homeobox 5)
- KIAA0753 (KIAA0753)
- KLF3 (KLF transcription factor 3)
- LIG4 (DNA ligase 4)
- LOC729164
- LSM14B (LSM family member 14B)
- LZTS3 (leucine zipper tumor suppressor family member 3)
- MAP3K8 (mitogen-activated protein kinase kinase kinase 8)
- MDM4 (MDM4 regulator of p53)
- MICOS10P1 (MICOS10 pseudogene 1)
- MNS1 (meiosis specific nuclear structural 1)
- MRPL44 (mitochondrial ribosomal protein L44)
- MRTFB (myocardin related transcription factor B)
- MTCP1 (mature T cell proliferation 1)
- NCALD (neurocalcin delta)
- NOL10 (nucleolar protein 10)
- NUDT18 (nudix hydrolase 18)
- OLR1 (oxidized low density lipoprotein receptor 1)
- PADI2 (peptidyl arginine deiminase 2)
- PCDHGB5 (protocadherin gamma subfamily B, 5)
- PIN1 (peptidylprolyl cis/trans isomerase, NIMA-interacting 1)
- PITPNM1 (phosphatidylinositol transfer protein membrane associated 1)
- PLA2G7 (phospholipase A2 group VII)
- PLD3 (phospholipase D family member 3)
- PLEKHF1 (pleckstrin homology and FYVE domain containing 1)
- PLTP (phospholipid transfer protein)
- PORCN (porcupine O-acyltransferase)
- PRICKLE3 (prickle planar cell polarity protein 3)
- RHBDD3 (rhomboid domain containing 3)
- RHBDF1 (rhomboid 5 homolog 1)
- RHBDF2 (rhomboid 5 homolog 2)
- RHOH (ras homolog family member H)
- SCD5 (stearoyl-CoA desaturase 5)
- SCG5 (secretogranin V)
- SERINC5 (serine incorporator 5)
- SGMS1 (sphingomyelin synthase 1)
- SLC20A2 (solute carrier family 20 member 2)
- SMAD5 (SMAD family member 5)
- STAG3L4 (STAG3 cohesin complex component like 4 (pseudogene))
- SYCP2 (synaptonemal complex protein 2)
- TBL1Y (transducin beta like 1 Y-linked)
- TEDC2 (tubulin epsilon and delta complex 2)
- TIGAR (TP53 induced glycolysis regulatory phosphatase)
- TLR1 (toll like receptor 1)
- TRAPPC14 (trafficking protein particle complex subunit 14)
- UAP1L1 (UDP-N-acetylglucosamine pyrophosphorylase 1 like 1)
- VPS50 (VPS50 subunit of EARP/GARPII complex)
- WDR62 (WD repeat domain 62)
- ZNF225 (zinc finger protein 225)
- ZNF254 (zinc finger protein 254)
- ZNF354A (zinc finger protein 354A)
- ZNF492 (zinc finger protein 492)
- ZNF528 (zinc finger protein 528)
- ZNF675 (zinc finger protein 675)
- ZNF816 (zinc finger protein 816)
